LJP008 HA1E 24H-tanespimycin-10
Homo sapiens, Enrichr library LINCS L1000 Chem Pert

Set type: genes differentially expressed after treatment with a drug or compound
Resource: https://clue.io/

Up-regulated or higher (92):
- A2M (alpha-2-macroglobulin)
- ADGRG2 (adhesion G protein-coupled receptor G2)
- ADGRG6 (adhesion G protein-coupled receptor G6)
- ADI1 (acireductone dioxygenase 1)
- ADIRF (adipogenesis regulatory factor)
- ASCL1 (achaete-scute family bHLH transcription factor 1)
- AVPI1 (arginine vasopressin induced 1)
- B3GNT1
- BAD (BCL2 associated agonist of cell death)
- BEX3 (brain expressed X-linked 3)
- CCDC28A (coiled-coil domain containing 28A)
- CCNG1 (cyclin G1)
- CCNG2 (cyclin G2)
- CDC25B (cell division cycle 25B)
- CEBPD (CCAAT enhancer binding protein delta)
- CITED2 (Cbp/p300 interacting transactivator with ED-rich tail 2)
- COL21A1 (collagen type XXI alpha 1 chain)
- COL3A1 (collagen type III alpha 1 chain)
- COL4A5 (collagen type IV alpha 5 chain)
- CRELD2 (CRELD disulfide isomerase 2)
- DDIT4 (DNA damage inducible transcript 4)
- ECHDC2 (enoyl-CoA hydratase domain containing 2)
- EFHD1 (EF-hand domain family member D1)
- EGFL6 (EGF like domain multiple 6)
- EMP2 (epithelial membrane protein 2)
- ENPP4 (ectonucleotide pyrophosphatase/phosphodiesterase 4)
- EPAS1 (endothelial PAS domain protein 1)
- EPHX1 (epoxide hydrolase 1)
- ERAP2 (endoplasmic reticulum aminopeptidase 2)
- FABP4 (fatty acid binding protein 4)
- FCGBP (Fc gamma binding protein)
- FCGRT (Fc gamma receptor and transporter)
- FGFR2 (fibroblast growth factor receptor 2)
- FHL1 (four and a half LIM domains 1)
- FOXO4 (forkhead box O4)
- FXR1 (FMR1 autosomal homolog 1)
- GABARAPL1 (GABA type A receptor associated protein like 1)
- GABRP (gamma-aminobutyric acid type A receptor subunit pi)
- GAS1 (growth arrest specific 1)
- GBA3 (glucosylceramidase beta 3 (gene/pseudogene))
- GPM6B (glycoprotein M6B)
- HECA (HECA ribonucleoprotein granule regulator)
- HOXA5 (homeobox A5)
- HPGD (15-hydroxyprostaglandin dehydrogenase)
- HPSE (heparanase)
- HSD17B11 (hydroxysteroid 17-beta dehydrogenase 11)
- HSD17B2 (hydroxysteroid 17-beta dehydrogenase 2)
- HSPA8 (heat shock protein family A (Hsp70) member 8)
- HSPB1 (heat shock protein family B (small) member 1)
- HSPD1 (heat shock protein family D (Hsp60) member 1)
- KIF20A (kinesin family member 20A)
- KIF2C (kinesin family member 2C)
- KLHL24 (kelch like family member 24)
- LITAF (lipopolysaccharide induced TNF factor)
- LRRC1 (leucine rich repeat containing 1)
- LTBP1 (latent transforming growth factor beta binding protein 1)
- LY6E (lymphocyte antigen 6 family member E)
- MAOA (monoamine oxidase A)
- MXD4 (MAX dimerization protein 4)
- NR1H2 (nuclear receptor subfamily 1 group H member 2)
- NSD2 (nuclear receptor binding SET domain protein 2)
- NYNRIN (NYN domain and retroviral integrase containing)
- PBX1 (PBX homeobox 1)
- PCYOX1 (prenylcysteine oxidase 1)
- PDCD4 (programmed cell death 4)
- PIK3R3 (phosphoinositide-3-kinase regulatory subunit 3)
- PRG2 (proteoglycan 2, pro eosinophil major basic protein)
- PTOV1 (PTOV1 extended AT-hook containing adaptor protein)
- PTPRN2 (protein tyrosine phosphatase receptor type N2)
- RABGAP1 (RAB GTPase activating protein 1)
- RCAN2 (regulator of calcineurin 2)
- RGS2 (regulator of G protein signaling 2)
- S100P (S100 calcium binding protein P)
- SCGB2A1 (secretoglobin family 2A member 1)
- SIK1 (salt inducible kinase 1)
- SLAMF1 (signaling lymphocytic activation molecule family member 1)
- SLC2A10 (solute carrier family 2 member 10)
- SLPI (secretory leukocyte peptidase inhibitor)
- SPAG16 (sperm associated antigen 16)
- SRGN (serglycin)
- TBC1D8 (TBC1 domain family member 8)
- TCEAL9 (transcription elongation factor A like 9)
- TOB1 (transducer of ERBB2, 1)
- TP53BP1 (tumor protein p53 binding protein 1)
- TPBG (trophoblast glycoprotein)
- TXNL4B (thioredoxin like 4B)
- UBE2C (ubiquitin conjugating enzyme E2 C)
- VNN1 (vanin 1)
- WAC (WW domain containing adaptor with coiled-coil)
- WFS1 (wolframin ER transmembrane glycoprotein)
- YIPF3 (Yip1 domain family member 3)
- YKT6 (YKT6 vesicular SNARE protein)

Down-regulated or lower (132):
- ELK3 (ETS transcription factor ELK3)
- BHLHE40 (basic helix-loop-helix family member e40)
- EPHB2 (EPH receptor B2)
- COXFA4L2 (cytochrome c oxidase hypoxia associated subunit FA4L2)
- SERPINE2 (serpin family E member 2)
- HLA-DQA1 (major histocompatibility complex, class II, DQ alpha 1)
- F2RL1 (F2R like trypsin receptor 1)
- TFAP2B (transcription factor AP-2 beta)
- FOSL1 (FOS like 1, AP-1 transcription factor subunit)
- ACTN1 (actinin alpha 1)
- KLF4 (KLF transcription factor 4)
- SPHK1 (sphingosine kinase 1)
- LMCD1 (LIM and cysteine rich domains 1)
- CARD10 (caspase recruitment domain family member 10)
- VEGFA (vascular endothelial growth factor A)
- CEP170 (centrosomal protein 170)
- DENND5A (DENN domain containing 5A)
- SOX4 (SRY-box transcription factor 4)
- RGS4 (regulator of G protein signaling 4)
- ALDH1A3 (aldehyde dehydrogenase 1 family member A3)
- GOLGA8A (golgin A8 family member A)
- CCN2 (cellular communication network factor 2)
- GTF3A (general transcription factor IIIA)
- GFPT2 (glutamine--fructose-6-phosphate transaminase 2)
- LOX (lysyl oxidase)
- HLA-DQB1 (major histocompatibility complex, class II, DQ beta 1)
- ITGA6 (integrin subunit alpha 6)
- ARL4A (ARF like GTPase 4A)
- TNFRSF12A (TNF receptor superfamily member 12A)
- NKX3-1 (NK3 homeobox 1)
- PHLDA2 (pleckstrin homology like domain family A member 2)
- TM4SF1 (transmembrane 4 L six family member 1)
- EMP1 (epithelial membrane protein 1)
- INSIG1 (insulin induced gene 1)
- NETO2 (neuropilin and tolloid like 2)
- CSTA (cystatin A)
- ARHGEF40 (Rho guanine nucleotide exchange factor 40)
- IER3 (immediate early response 3)
- HMGCS1 (3-hydroxy-3-methylglutaryl-CoA synthase 1)
- SPAG4 (sperm associated antigen 4)
- TNC (tenascin C)
- DPYSL3 (dihydropyrimidinase like 3)
- SOX9 (SRY-box transcription factor 9)
- FAM162A (family with sequence similarity 162 member A)
- FZD7 (frizzled class receptor 7)
- FXYD2 (FXYD domain containing ion transport regulator 2)
- REG1A (regenerating family member 1 alpha)
- IGFBP3 (insulin like growth factor binding protein 3)
- JAG1 (jagged canonical Notch ligand 1)
- DDX39A (DExD-box helicase 39A)
- PUS7 (pseudouridine synthase 7)
- PLAU (plasminogen activator, urokinase)
- GAL (galanin and GMAP prepropeptide)
- TLE1 (TLE family member 1, transcriptional corepressor)
- CILP (cartilage intermediate layer protein)
- WSB2 (WD repeat and SOCS box containing 2)
- AXL (AXL receptor tyrosine kinase)
- VCAN (versican)
- RUNX1 (RUNX family transcription factor 1)
- FABP5 (fatty acid binding protein 5)
- BNIP3 (BCL2 interacting protein 3)
- CD24 (CD24 molecule)
- CYP1B1 (cytochrome P450 family 1 subfamily B member 1)
- SNAI2 (snail family transcriptional repressor 2)
- CXCL14 (C-X-C motif chemokine ligand 14)
- EIF5 (eukaryotic translation initiation factor 5)
- CYTH1 (cytohesin 1)
- PHLDA1 (pleckstrin homology like domain family A member 1)
- NRG1 (neuregulin 1)
- TIPARP (TCDD inducible poly(ADP-ribose) polymerase)
- SACS (sacsin molecular chaperone)
- SLC31A2 (solute carrier family 31 member 2)
- ITGAV (integrin subunit alpha V)
- AK4 (adenylate kinase 4)
- AMIGO2 (adhesion molecule with Ig like domain 2)
- UBE2E3 (ubiquitin conjugating enzyme E2 E3)
- DACT1 (dishevelled binding antagonist of beta catenin 1)
- EPHA2 (EPH receptor A2)
- CYCS (cytochrome c, somatic)
- TUBB2A (tubulin beta 2A class IIa)
- MOK (MOK protein kinase)
- TAGLN2 (transgelin 2)
- METTL1 (methyltransferase 1, tRNA methylguanosine)
- IFRD2 (interferon related developmental regulator 2)
- PDZK1IP1 (PDZK1 interacting protein 1)
- QPCT (glutaminyl-peptide cyclotransferase)
- SRM (spermidine synthase)
- WASHC4 (WASH complex subunit 4)
- SATB2 (SATB homeobox 2)
- REG3A (regenerating family member 3 alpha)
- VSNL1 (visinin like 1)
- TAX1BP3 (Tax1 binding protein 3)
- TGFBI (transforming growth factor beta induced)
- S100A10 (S100 calcium binding protein A10)
- SLC6A8 (solute carrier family 6 member 8)
- PTX3 (pentraxin 3)
- INHBA (inhibin subunit beta A)
- AMDHD2 (amidohydrolase domain containing 2)
- MMP3 (matrix metallopeptidase 3)
- HES1 (hes family bHLH transcription factor 1)
- CD44 (CD44 molecule (IN blood group))
- EGR3 (early growth response 3)
- NREP (neuronal regeneration related protein)
- NEFL (neurofilament light chain)
- HOXA10 (homeobox A10)
- LIF (LIF interleukin 6 family cytokine)
- SERPINE1 (serpin family E member 1)
- JUN (Jun proto-oncogene, AP-1 transcription factor subunit)
- IL32 (interleukin 32)
- IGHM (immunoglobulin heavy constant mu)
- CFD (complement factor D)
- KRT6B (keratin 6B)
- ENC1 (ectodermal-neural cortex 1)
- GBE1 (1,4-alpha-glucan branching enzyme 1)
- CYP1A1 (cytochrome P450 family 1 subfamily A member 1)
- COMP (cartilage oligomeric matrix protein)
- CCL2 (C-C motif chemokine ligand 2)
- ADM (adrenomedullin)
- GNAS (GNAS complex locus)
- DNM1 (dynamin 1)
- ATP5MC1 (ATP synthase membrane subunit c locus 1)
- NRCAM (neuronal cell adhesion molecule)
- CXCL8 (C-X-C motif chemokine ligand 8)
- ENO1 (enolase 1)
- JPT1 (Jupiter microtubule associated homolog 1)
- MYC (MYC proto-oncogene, bHLH transcription factor)
- KLF10 (KLF transcription factor 10)
- PDGFA (platelet derived growth factor subunit A)
- CCN1 (cellular communication network factor 1)
- FABP7 (fatty acid binding protein 7)
- MTSS1 (MTSS I-BAR domain containing 1)
- LDLR (low density lipoprotein receptor)
